# LJP005 MCF10A 3H-torin-2-10

Organism: Homo sapiens
Source: Enrichr library LINCS L1000 Chem Pert
Set type: genes differentially expressed after treatment with a drug or compound
Resource: https://clue.io/

Up-regulated or higher (68):
- ICAM1 (intercellular adhesion molecule 1)
- SLC35F2 (solute carrier family 35 member F2)
- GULP1 (GULP PTB domain containing engulfment adaptor 1)
- OPN3 (opsin 3)
- EFNA1 (ephrin A1)
- TXNIP (thioredoxin interacting protein)
- SPP1 (secreted phosphoprotein 1)
- KLHL21 (kelch like family member 21)
- CHI3L1 (chitinase 3 like 1)
- ID2 (inhibitor of DNA binding 2)
- STX1A (syntaxin 1A)
- SERPINE2 (serpin family E member 2)
- SOX4 (SRY-box transcription factor 4)
- CXCR4 (C-X-C motif chemokine receptor 4)
- CPM (carboxypeptidase M)
- CRYAB (crystallin alpha B)
- HBP1 (HMG-box transcription factor 1)
- DUSP1 (dual specificity phosphatase 1)
- BICC1 (BicC family RNA binding protein 1)
- CEBPA (CCAAT enhancer binding protein alpha)
- CD69 (CD69 molecule)
- SOD2 (superoxide dismutase 2)
- TFPI (tissue factor pathway inhibitor)
- IRS2 (insulin receptor substrate 2)
- VAV3 (vav guanine nucleotide exchange factor 3)
- ASRGL1 (asparaginase and isoaspartyl peptidase 1)
- RGS2 (regulator of G protein signaling 2)
- NOTCH2NLA (notch 2 N-terminal like A)
- CXCL5 (C-X-C motif chemokine ligand 5)
- PAPSS2 (3'-phosphoadenosine 5'-phosphosulfate synthase 2)
- KIF14 (kinesin family member 14)
- VCAM1 (vascular cell adhesion molecule 1)
- ZNF217 (zinc finger protein 217)
- GADD45B (growth arrest and DNA damage inducible beta)
- PRG2 (proteoglycan 2, pro eosinophil major basic protein)
- RBPMS (RNA binding protein, mRNA processing factor)
- TFPI2 (tissue factor pathway inhibitor 2)
- PSPC1 (paraspeckle component 1)
- HMOX1 (heme oxygenase 1)
- HOXC10 (homeobox C10)
- RSRP1 (arginine and serine rich protein 1)
- PDCD4 (programmed cell death 4)
- GABARAPL1 (GABA type A receptor associated protein like 1)
- NFKBIA (NFKB inhibitor alpha)
- BLNK (B cell linker)
- KHDC4 (KH domain containing 4, pre-mRNA splicing factor)
- N4BP2L1 (NEDD4 binding protein 2 like 1)
- NR3C1 (nuclear receptor subfamily 3 group C member 1)
- BNIP3L (BCL2 interacting protein 3 like)
- PNKP (polynucleotide kinase 3'-phosphatase)
- NNMT (nicotinamide N-methyltransferase)
- CD55 (CD55 molecule (Cromer blood group))
- CBLB (Cbl proto-oncogene B)
- BTG1 (BTG anti-proliferation factor 1)
- VTCN1 (V-set domain containing T cell activation inhibitor 1)
- PIK3IP1 (phosphoinositide-3-kinase interacting protein 1)
- CCNG2 (cyclin G2)
- NEAT1 (nuclear paraspeckle assembly transcript 1)
- SNHG32 (small nucleolar RNA host gene 32)
- TSC22D3 (TSC22 domain family member 3)
- TMT1A (thiol methyltransferase 1A)
- GPX4 (glutathione peroxidase 4)
- CGA (glycoprotein hormones, alpha polypeptide)
- RIOK3 (RIO kinase 3)
- AKR1B1 (aldo-keto reductase family 1 member B)
- TUSC3 (tumor suppressor candidate 3)
- NPR3 (natriuretic peptide receptor 3)
- PTGES (prostaglandin E synthase)

Down-regulated or lower (103):
- ACTN1 (actinin alpha 1)
- ADRB2 (adrenoceptor beta 2)
- AGT (angiotensinogen)
- ARPP19 (cAMP regulated phosphoprotein 19)
- ASNS (asparagine synthetase (glutamine-hydrolyzing))
- B4GALT5 (beta-1,4-galactosyltransferase 5)
- CAMK2N1 (calcium/calmodulin dependent protein kinase II inhibitor 1)
- CCN1 (cellular communication network factor 1)
- CCND1 (cyclin D1)
- CCNE2 (cyclin E2)
- CEACAM5 (CEA cell adhesion molecule 5)
- CEACAM6 (CEA cell adhesion molecule 6)
- COL15A1 (collagen type XV alpha 1 chain)
- CTSH (cathepsin H)
- DKK3 (dickkopf Wnt signaling pathway inhibitor 3)
- DNAJB1 (DnaJ heat shock protein family (Hsp40) member B1)
- DUSP4 (dual specificity phosphatase 4)
- DUSP6 (dual specificity phosphatase 6)
- EGR1 (early growth response 1)
- EGR2 (early growth response 2)
- EGR3 (early growth response 3)
- EMP1 (epithelial membrane protein 1)
- EPB41L4B (erythrocyte membrane protein band 4.1 like 4B)
- EPHA2 (EPH receptor A2)
- ESF1 (ESF1 nucleolar pre-rRNA processing protein)
- F3 (coagulation factor III, tissue factor)
- FASTKD5 (FASTK mitochondrial RNA regulator 5)
- FEZ1 (fasciculation and elongation protein zeta 1)
- FGFBP1 (fibroblast growth factor binding protein 1)
- FOSL1 (FOS like 1, AP-1 transcription factor subunit)
- GBP1 (guanylate binding protein 1)
- GLIPR1 (GLI pathogenesis related 1)
- GNAS (GNAS complex locus)
- GOLM1 (golgi membrane protein 1)
- GUCY1A1 (guanylate cyclase 1 soluble subunit alpha 1)
- HBEGF (heparin binding EGF like growth factor)
- HMGA2 (high mobility group AT-hook 2)
- HMGCS1 (3-hydroxy-3-methylglutaryl-CoA synthase 1)
- HSPA1A (heat shock protein family A (Hsp70) member 1A)
- IER2 (immediate early response 2)
- IL1B (interleukin 1 beta)
- ITGA6 (integrin subunit alpha 6)
- JAG1 (jagged canonical Notch ligand 1)
- JUN (Jun proto-oncogene, AP-1 transcription factor subunit)
- KRT5 (keratin 5)
- KRT6A (keratin 6A)
- KRT6B (keratin 6B)
- LEF1 (lymphoid enhancer binding factor 1)
- LMO2 (LIM domain only 2)
- LTF (lactotransferrin)
- MAPK6 (mitogen-activated protein kinase 6)
- MAT2A (methionine adenosyltransferase 2A)
- MICAL2 (microtubule associated monooxygenase, calponin and LIM domain containing 2)
- MID1IP1 (MID1 interacting protein 1)
- MSMO1 (methylsterol monooxygenase 1)
- MYC (MYC proto-oncogene, bHLH transcription factor)
- NAA15 (N-alpha-acetyltransferase 15, NatA auxiliary subunit)
- NCAM1 (neural cell adhesion molecule 1)
- NETO2 (neuropilin and tolloid like 2)
- NIP7 (nucleolar pre-rRNA processing protein NIP7)
- NOP56 (NOP56 ribonucleoprotein)
- NQO1 (NAD(P)H quinone dehydrogenase 1)
- NUP62 (nucleoporin 62)
- NXT1 (nuclear transport factor 2 like export factor 1)
- PALLD (palladin, cytoskeletal associated protein)
- PCP4 (Purkinje cell protein 4)
- PDP1 (pyruvate dehydrogenase phosphatase catalytic subunit 1)
- PHLDA1 (pleckstrin homology like domain family A member 1)
- PI3 (peptidase inhibitor 3)
- PLAT (plasminogen activator, tissue type)
- POLR1C (RNA polymerase I and III subunit C)
- PTHLH (parathyroid hormone like hormone)
- RAB38 (RAB38, member RAS oncogene family)
- RPIA (ribose 5-phosphate isomerase A)
- RRS1 (regulator of ribosome synthesis 1)
- SACS (sacsin molecular chaperone)
- SAMD4A (sterile alpha motif domain containing 4A)
- SATB1 (SATB homeobox 1)
- SERPINB2 (serpin family B member 2)
- SERPINB5 (serpin family B member 5)
- SFN (stratifin)
- SLC6A14 (solute carrier family 6 member 14)
- SLC7A11 (solute carrier family 7 member 11)
- SNAI2 (snail family transcriptional repressor 2)
- SOX9 (SRY-box transcription factor 9)
- SPARCL1 (SPARC like 1)
- SPEN (spen family transcriptional repressor)
- SPRED2 (sprouty related EVH1 domain containing 2)
- SPRR1A (small proline rich protein 1A)
- SPRR1B (small proline rich protein 1B)
- SPRR2B (small proline rich protein 2B)
- SPRR3 (small proline rich protein 3)
- TACSTD2 (tumor associated calcium signal transducer 2)
- TF (transferrin)
- TFF3 (trefoil factor 3)
- TGFA (transforming growth factor alpha)
- THBS1 (thrombospondin 1)
- TRIB2 (tribbles pseudokinase 2)
- TUBB2A (tubulin beta 2A class IIa)
- UTP3 (UTP3 small subunit processome component)
- VWF (von Willebrand factor)
- WLS (Wnt ligand secretion mediator)
- ZFP36L1 (ZFP36 like 1 zinc finger CCCH-type)
